LJP006 BT20 3H-AZD-8055-3.33
Homo sapiens, Enrichr library LINCS L1000 Chem Pert

Set type: genes differentially expressed after treatment with a drug or compound
Resource: https://clue.io/

Up-regulated or higher (16):
- VAV3 (vav guanine nucleotide exchange factor 3)
- CCN1 (cellular communication network factor 1)
- PAPSS2 (3'-phosphoadenosine 5'-phosphosulfate synthase 2)
- SELENOP (selenoprotein P)
- ITGAV (integrin subunit alpha V)
- DNAJC12 (DnaJ heat shock protein family (Hsp40) member C12)
- EGR1 (early growth response 1)
- MLLT11 (MLLT11 transcription factor 7 cofactor)
- FAS (Fas cell surface death receptor)
- ENPP2 (ectonucleotide pyrophosphatase/phosphodiesterase 2)
- UCHL1 (ubiquitin C-terminal hydrolase L1)
- TPD52L1 (TPD52 like 1)
- SYBU (syntabulin)
- CLU (clusterin)
- PDLIM5 (PDZ and LIM domain 5)
- GATA3 (GATA binding protein 3)

Down-regulated or lower (13):
- BASP1 (brain abundant membrane attached signal protein 1)
- CD200 (CD200 molecule)
- CD34 (CD34 molecule)
- CREB1 (cAMP responsive element binding protein 1)
- CXCL8 (C-X-C motif chemokine ligand 8)
- HOXA10 (homeobox A10)
- KLK11 (kallikrein related peptidase 11)
- LGR5 (leucine rich repeat containing G protein-coupled receptor 5)
- MAMLD1 (mastermind like domain containing 1)
- NPR3 (natriuretic peptide receptor 3)
- PTPRN2 (protein tyrosine phosphatase receptor type N2)
- S100P (S100 calcium binding protein P)
- TOX3 (TOX high mobility group box family member 3)
